Organism: Mus musculus
Source: Enrichr library HDSigDB Mouse 2021
Set type: gene signatures collected for Huntington's disease research
Resource: https://www.hdinhd.org/

Genes (22):
- Ipcef1 (interaction protein for cytohesin exchange factors 1)
- Xylt1 (xylosyltransferase 1)
- Lmo4 (LIM domain only 4)
- Foxp2 (forkhead box P2)
- Neurod6 (neurogenic differentiation 6)
- Satb2 (special AT-rich sequence binding protein 2)
- Kcnmb4 (potassium large conductance calcium-activated channel, subfamily M, beta member 4)
- Nptx1 (neuronal pentraxin 1)
- Ptprk (protein tyrosine phosphatase receptor type K)
- Ryr3 (ryanodine receptor 3)
- Prdm8 (PR domain containing 8)
- Sv2b (synaptic vesicle glycoprotein 2b)
- Chn1 (chimerin 1)
- Cpne4 (copine IV)
- Slc17a7 (solute carrier family 17 (sodium-dependent inorganic phosphate cotransporter), member 7)
- Pde1a (phosphodiesterase 1A, calmodulin-dependent)
- Ano3 (anoctamin 3)
- Rasl10a (RAS-like, family 10, member A)
- Ryr2 (ryanodine receptor 2, cardiac)
- Kcnv1 (potassium channel, subfamily V, member 1)
- Khdrbs3 (KH domain containing, RNA binding, signal transduction associated 3)
- Htr2a (5-hydroxytryptamine (serotonin) receptor 2A)

Gene set: Neuronal Community 4 Gene Signature PMID26060301
Study: PMID:26060301
